Set: TMN 355
Species: Homo sapiens
Database: Enrichr library Proteomics Drug Atlas 2023
Set type: proteins whose abundance changes after treatment with a compound
Resource: https://www.nature.com/articles/s41587-022-01539-0

Up-regulated or higher (148):
- PHETA1 (PH domain containing endocytic trafficking adaptor 1)
- MVK (mevalonate kinase)
- SCD (stearoyl-CoA desaturase)
- SLC4A3 (solute carrier family 4 member 3)
- ANKRD24 (ankyrin repeat domain 24)
- NUS1 (NUS1 dehydrodolichyl diphosphate synthase subunit)
- AURKAIP1 (aurora kinase A interacting protein 1)
- SOX4 (SRY-box transcription factor 4)
- SPRTN (SprT-like N-terminal domain)
- RPL26 (ribosomal protein L26)
- TINAGL1 (tubulointerstitial nephritis antigen like 1)
- USP20 (ubiquitin specific peptidase 20)
- ITPRIPL2 (ITPRIP like 2)
- FANCL (FA complementation group L)
- PGRMC1 (progesterone receptor membrane component 1)
- RAP1B (RAP1B, member of RAS oncogene family)
- APOB (apolipoprotein B)
- WSB2 (WD repeat and SOCS box containing 2)
- UGCG (UDP-glucose ceramide glucosyltransferase)
- FGD6 (FYVE, RhoGEF and PH domain containing 6)
- GLMP (glycosylated lysosomal membrane protein)
- SNAPC1 (small nuclear RNA activating complex polypeptide 1)
- TBC1D32 (TBC1 domain family member 32)
- SLC26A2 (solute carrier family 26 member 2)
- HAS3 (hyaluronan synthase 3)
- STX1A (syntaxin 1A)
- ZBED8L (ZBED8 like)
- KLHL18 (kelch like family member 18)
- PHACTR2 (phosphatase and actin regulator 2)
- KIF23 (kinesin family member 23)
- DRC4 (dynein regulatory complex subunit 4)
- IDI1 (isopentenyl-diphosphate delta isomerase 1)
- ZHX3 (zinc fingers and homeoboxes 3)
- PNKD (PNKD metallo-beta-lactamase domain containing)
- BRSK2 (BR serine/threonine kinase 2)
- RUNX3 (RUNX family transcription factor 3)
- SNRPF (small nuclear ribonucleoprotein polypeptide F)
- COQ3 (coenzyme Q3, methyltransferase)
- TSPAN3 (tetraspanin 3)
- MSMO1 (methylsterol monooxygenase 1)
- ZNF267 (zinc finger protein 267)
- B3GNT2 (UDP-GlcNAc:betaGal beta-1,3-N-acetylglucosaminyltransferase 2)
- ABCC5 (ATP binding cassette subfamily C member 5)
- CEP112 (centrosomal protein 112)
- DAAM1 (dishevelled associated activator of morphogenesis 1)
- DPY30 (dpy-30 histone methyltransferase complex regulatory subunit)
- SLC49A4 (solute carrier family 49 member 4)
- INPP5J (inositol polyphosphate-5-phosphatase J)
- EXTL3 (exostosin like glycosyltransferase 3)
- HMGCR (3-hydroxy-3-methylglutaryl-CoA reductase)
- TIGD1 (tigger transposable element derived 1)
- LANCL3 (LanC like family member 3)
- RBM4B (RNA binding motif protein 4B)
- DPF1 (double PHD fingers 1)
- GJB3 (gap junction protein beta 3)
- JRK (Jrk helix-turn-helix protein)
- FAM193B (family with sequence similarity 193 member B)
- TWSG1 (twisted gastrulation BMP signaling modulator 1)
- SLC25A21 (solute carrier family 25 member 21)
- ATF3 (activating transcription factor 3)
- ZNF275 (zinc finger protein 275)
- ACTBL2 (actin beta like 2)
- HES1 (hes family bHLH transcription factor 1)
- DHDDS (dehydrodolichyl diphosphate synthase subunit)
- NFKBIB (NFKB inhibitor beta)
- LSM11 (LSM11, U7 small nuclear RNA associated)
- H1-2 (H1.2 linker histone, cluster member)
- SAXO6 (stabilizer of axonemal microtubules 6)
- LRP6 (LDL receptor related protein 6)
- SGSH (N-sulfoglucosamine sulfohydrolase)
- DGKH (diacylglycerol kinase eta)
- RNF185 (ring finger protein 185)
- ALDH1L2 (aldehyde dehydrogenase 1 family member L2)
- ATF6B (activating transcription factor 6 beta)
- SMIM12 (small integral membrane protein 12)
- IFITM3 (interferon induced transmembrane protein 3)
- ONECUT2 (one cut homeobox 2)
- ZNF511 (zinc finger protein 511)
- MVB12B (multivesicular body subunit 12B)
- DHRS3 (dehydrogenase/reductase 3)
- ABCD4 (ATP binding cassette subfamily D member 4)
- TNFRSF21 (TNF receptor superfamily member 21)
- KCTD6 (potassium channel tetramerization domain containing 6)
- ARL15 (ARF like GTPase 15)
- GPAT3 (glycerol-3-phosphate acyltransferase 3)
- RGL2 (ral guanine nucleotide dissociation stimulator like 2)
- ASTE1 (asteroid structure-specific endonuclease 1)
- EED (embryonic ectoderm development)
- CHSY3 (chondroitin sulfate synthase 3)
- C4BPA (complement component 4 binding protein alpha)
- GORASP1 (golgi reassembly stacking protein 1)
- LPIN1 (lipin 1)
- CD58 (CD58 molecule)
- LEPROTL1 (leptin receptor overlapping transcript like 1)
- FAM185A (family with sequence similarity 185 member A)
- SLC31A1 (solute carrier family 31 member 1)
- SLC10A4 (solute carrier family 10 member 4)
- ADCY10 (adenylate cyclase 10)
- TMTC4 (transmembrane O-mannosyltransferase targeting cadherins 4)
- CCDC85B (coiled-coil domain containing 85B)
- ALDH3B1 (aldehyde dehydrogenase 3 family member B1)
- FBXO41 (F-box protein 41)
- JAK2 (Janus kinase 2)
- CDKN1A (cyclin dependent kinase inhibitor 1A)
- FDFT1 (farnesyl-diphosphate farnesyltransferase 1)
- RHBDD1 (rhomboid domain containing 1)
- APOE (apolipoprotein E)
- MFF (mitochondrial fission factor)
- ODF2L (outer dense fiber of sperm tails 2 like)
- DNM1 (dynamin 1)
- CYP24A1 (cytochrome P450 family 24 subfamily A member 1)
- SQLE (squalene epoxidase)
- ZNF57 (zinc finger protein 57)
- PPME1 (protein phosphatase methylesterase 1)
- DUOX1 (dual oxidase 1)
- ERCC8 (ERCC excision repair 8, CSA ubiquitin ligase complex subunit)
- HSD17B7 (hydroxysteroid 17-beta dehydrogenase 7)
- PTMA (prothymosin alpha)
- RACGAP1 (Rac GTPase activating protein 1)
- ZNF576 (zinc finger protein 576)
- TNFRSF12A (TNF receptor superfamily member 12A)
- ZDHHC3 (zDHHC palmitoyltransferase 3)
- TAF3 (TATA-box binding protein associated factor 3)
- ZNF584 (zinc finger protein 584)
- ZNF692 (zinc finger protein 692)
- LMBR1 (limb development membrane protein 1)
- OSMR (oncostatin M receptor)
- MFGE8 (milk fat globule EGF and factor V/VIII domain containing)
- GCH1 (GTP cyclohydrolase 1)
- F10 (coagulation factor X)
- RFX7 (regulatory factor X7)
- MID2 (midline 2)
- SPC24 (SPC24 component of NDC80 kinetochore complex)
- TP53 (tumor protein p53)
- KIAA0753 (KIAA0753)
- ARHGEF4 (Rho guanine nucleotide exchange factor 4)
- CYP51A1 (cytochrome P450 family 51 subfamily A member 1)
- BIRC5 (baculoviral IAP repeat containing 5)
- MT2A (metallothionein 2A)
- HMGCS1 (3-hydroxy-3-methylglutaryl-CoA synthase 1)
- ZBTB41 (zinc finger and BTB domain containing 41)
- NEK4 (NIMA related kinase 4)
- NDFIP1 (Nedd4 family interacting protein 1)
- SEMA4F (ssemaphorin 4F)
- FAT3 (FAT atypical cadherin 3)
- TNFRSF1A (TNF receptor superfamily member 1A)
- PAFAH1B2 (platelet activating factor acetylhydrolase 1b catalytic subunit 2)
- F5 (coagulation factor V)

Down-regulated or lower (146):
ZNF652, EHF, EPHB3, ZNF518A, KCTD18, SNRNP48, TSC22D2, LMBRD1, SLC25A26, PEG10, CCN2, NDRG1, CUL9, IGFBP3, TNK2, SLC35A3, LIPH, DCLRE1A, ANGPTL4, CHKB, TRHDE, SLC41A3, ZNF77, STARD10, TAB3,
SLC2A4RG, PSMB10, ZNF778, ABRAXAS1, LASP1, NECTIN1, FNTB, GORAB, QSOX1, ADM, PROSER1, PACSIN1, SH3D19, MFSD6, TFDP2, MAP2, AASDH, XYLT2, ARHGAP21, CPN1, FTH1, TMX2, PTPN13, CSNK1G2, FBF1,
PEX12, HGFAC, POLR2M, SLC67A1, SLC25A36, TTC3, ZNF480, FGFR4, CDK2AP1, LYRM1, TMPPE, ATP9A, RCAN3, MEF2A, CLIC6, FBXL17, MAST3, TPST2, SPIN4, FBXL16, AXL, NOL3, TSPYL2, ZNF532, CUX2,
SAYSD1, CUBN, ESYT2, YIPF1, PSEN2, OPA3, FTL, SLC71A2, EPHA5, HDDC3, HLA-F, STOML1, PCTP, AZGP1, TBC1D16, RGS12, TIMM9, MAPK7, ZNF600, MTSS1, ANKRD2, COBL, ZFYVE26, SNX21, ZNF430,
ZIC5, HPCAL4, SNAP91, RUFY3, NR3C1, BDH2, BSN, KRT222, RWDD3, DIP2C, PIK3CD, FAM171A2, NCOA1, RHBDF1, ARHGEF17, PTPRD, PITPNM2, PKHD1, ZBED6, HKDC1, PIP, GLI4, BTBD3, SGK3, BMP1,
ANO8, GLB1L2, PMF1, ZIC2, DENND2D, PROS1, PIGX, PRRG1, DNAH2, ATXN1L, PRMT6, SAMD12, FAT4, OGFOD2, KLHL27, GNAZ, SLC6A9, TRAF5, MITD1, SHC4, CASP4
